Silenced gene: TCEAL1
Species: Homo sapiens
Database: CM4AI KOLF21J CRISPRi Gene Perturbation Atlas, Harmonizome

Up-regulated genes (225):
AIRE, FAM240A, MPP4, NYX, LAMB3, REN, KRT23, SCARB2, PTBP1, ITGB2, CLN6, CTAGE4, ANKRD34A, CPN1, KLK3, CTSC, ESRP1, SRGN, LRTM3, TMOD3, NSMCE1, SHISA3, DPYSL2, HPGDS, EIF4G1,
ECRG4, NNAT, KISS1, FAM209B, EIF2AK3, SERPINA10, POLB, POTEF, NPPA, TSHZ1, C8orf48, EMCN, LOC124900192, LY6H, CCNB2, RASL11A, GALNTL5, PSCA, NXPE1, H2AC1, PRR23A, IL32, SCIN, CCR1, CHPT1,
OSBPL5, KCNQ4, RORC, DAGLA, OPN4, LYAR, GIT1, SCEL, UNC13C, CFAP299, ACOT1, SP7, SIX6, HLA-G, DRICH1, SOHLH1, TNFSF10, GATA2, HES5, DUSP29, FAM163A, ACY3, PCDHGB4, GPR149, OXT,
GPR150, WDR87, OR5B2, EDRF1, CFH, CALML6, OLAH, CHD1, PRR11, KCNJ9, SSH2, B3GLCT, SLC6A6, BEST1, SLC27A1, CARD9, ALKAL1, SAR1B, HAPSTR2, TMIGD2, SERF1A, SH3TC2, OR5V1, PPM1L, KRTAP2-3,
OR8D4, DCUN1D2, FLII, S100B, PPP1CA, ADGRE3, SLC46A2, MT1A, MICA, VSTM2L, ITIH6, SPAM1, APOL4, MYO1A, ELOA2, FAABTP, CATSPER3, MGAM2, SAXO3, SEMA5B, RHOJ, L3MBTL4, NTRK1, CCDC170, EXOC3L1,
FMO1, ITGA11, GNLY, ETV7, LRRC15, DPEP2NB, GPR135, FAM153A, FZD1, MYL4, APOBEC4, CPHXL, GRIN1, MALRD1, NXNL1, PLA1A, DEFB131B, LPAR3, GARIN1A, SPINK9, MEIG1, AIPL1, FBXL3, FAM156A, MOBP,
GMPR, ZC3H12D, ALLC, EIF3CL, OGFOD3, GRIA2, TBC1D26, GPX7, GPR12, BAAT, RIC1, UBASH3B, ASPA, TM4SF20, C2orf78, SLC22A6, LHX8, APOA1, CIROZ, BDKRB1, BRINP3, MYEOV, SERPINC1, OR51B5, GBP3,
DCAF8L2, GCOM1, CYLC1, PCDHAC2, UTS2, AGO3, BATF2, PCGF6, FOXM1, METAP2, PROKR1, LRFN5, VCX3A, SLC39A2, A4GALT, PRDM2, NIP7, IFIT2, B3GNT7, OR52N5, POTEJ, KDELR1, RABEPK, LILRA6, FAM186A,
MLC1, NUTM2F, HAX1, PDGFB, NPR1, TMEM9, KIF12, SMTNL1, PCDHGA7, TTC9B, KCNA6, JMJD1C, C13orf46, PARP3, CCNA1, PEAK3, DTWD1, TEX36, SOWAHB, NEUROG3, SPDYE9, NUP214, EEA1, COL15A1, NCR3
